Gene list: GSE119978,GSE180930 0 V 1 CISPLATIN HUMAN
Species: Homo sapiens
Database: Enrichr library RummaGEO DrugPerturbations 2025
Study: GSE119978, GSE180930
Set type: genes differentially expressed after treatment with a drug or compound
Resource: https://rummageo.com/

Up-regulated or higher (1287):
A1BG, AARSD1, AASS, ABCC2, ABCG2, ABHD4, ACAA2, ACADSB, ACBD3, ACBD5, ACTA2, ACVR2B, ADA, ADAM10, ADAM17, ADAM23, ADAMTS4, ADAP2, ADD2, ADGRA2, ADGRG6, ADGRL2, ADH6, ADNP, ADPRHL1,
AFMID, AGAP6, AGMAT, AGPAT5, AHSA1, AIFM1, AIFM2, AK3, AKAP12, AKAP7, AKR1B1, AKR1B10, AKR1B15, AKR1C1, AKR1C2, AKR1C3, ALDH1A1, ALDH1B1, ALDH2, ALDH3A1, ALDH7A1, ALG11, ALG14, ALPK2, ALX1,
AMFR, AMOTL2, ANKRD1, ANKRD13D, ANKRD18A, ANKRD18B, ANKRD33B, ANKS1B, ANO5, ANXA4, ANXA6, ANXA8L1, AP1S3, APBA2, APH1B, APOBEC3C, APOBEC3D, APOL2, APOOL, AQP3, AREG, ARHGAP22, ARHGAP44, ARHGEF10, ARHGEF11,
ARHGEF26, ARHGEF40, ARID3A, ARID5B, ARIH1, ARK2C, ARL14EP, ARSA, ARSL, AS3MT, ASB15, ASRGL1, ATAD3C, ATF6, ATP1B3, ATP5F1A, ATP6V1A, ATP8B2, ATXN7, ATXN7L1, AVL9, AXL, AZIN2, B3GALNT2, B3GAT2,
B3GNT7, B4GALNT1, B4GALT1, B4GALT6, BACE2, BACH2, BAMBI, BAX, BBC3, BBS4, BCCIP, BCL10, BCL11B, BCL2, BCL6, BEND7, BEX2, BEX3, BICC1, BIRC3, BLMH, BLOC1S2, BLOC1S3, BLOC1S5, BMAL2,
BMPR1B, BORCS7, BPNT1, BROX, BRWD1, BTBD10, BTBD9, BTG2, BTN3A1, BTN3A2, C10orf67, C10orf88, C11orf58, C12orf75, C17orf113, C1orf115, C1S, C2orf15, C3, C6orf132, C8orf88, CA12, CA14, CA2, CA8,
CACNA1A, CACNA1D, CACNG5, CALD1, CAMK2B, CARD8, CARMIL1, CARNMT1, CAVIN1, CAVIN2, CCAR1, CCBE1, CCDC170, CCDC190, CCDC34, CCDC43, CCNG1, CCPG1, CD44, CD47, CD82, CD84, CDC42SE1, CDC42SE2, CDH6,
CDIN1, CDK13, CDK5RAP2, CDKL1, CDPF1, CDX2, CEACAM6, CELF4, CELF5, CEMIP2, CENPW, CEP15, CEP290, CEP41, CEP43, CEP55, CES2, CES3, CFAP251, CHD1L, CHORDC1, CHRFAM7A, CHST3, CHST6, CIPC,
CISD1, CKAP4, CLDN1, CLDN11, CLDN2, CLK3, CLMP, CLN8, CLSPN, CLU, CMC4, CMTM3, CNNM1, CNOT2, CNOT6L, CNOT7, CNOT9, CNTN1, COCH, COG7, COL27A1, COL4A1, COL4A2, COL6A3, COLGALT1,
CORIN, CORO1C, COX11, COX15, CPB1, CPEB4, CPLX2, CPVL, CRB1, CREBL2, CREM, CRIM1, CRIPT, CRK, CSF2RA, CSGALNACT1, CSNK2A2, CSTA, CTNNB1, CTNS, CTSK, CTSL, CXXC1, CYBRD1, CYFIP2,
CYP20A1, CYP24A1, CYP3A5, CYP4F11, CYP4F3, CYS1, DAAM1, DBN1, DCAKD, DCDC2, DCLRE1C, DCP1A, DDB1, DDB2, DDRGK1, DDX3Y, DDX52, DDX56, DDX6, DEGS2, DENND10, DENND4C, DGKG, DHFR2, DHRS3,
DHX33, DIO2, DKK1, DLX6, DMD, DMRTA2, DNAI3, DNAJA1, DNAJC21, DNAJC22, DNAJC25, DNAJC3, DNAJC7, DNMT3A, DOK7, DPP6, DPPA4, DR1, DRAM1, DRAXIN, DSC3, DSEL, DSN1, DSTYK, DTX4,
DUSP12, DUSP18, DUSP3, DYNLT4, DYRK4, DZIP1, E2F7, EBF1, ECHDC1, EDA2R, EDARADD, EDN1, EFCAB10, EFNA2, EFNA5, EFNB1, EFR3B, EGLN1, EID3, EIF3A, EIF3M, EIF4E3, EIF5A2, EIF5B, ELAPOR1,
ELAVL3, ELK4, ELOVL2, ELOVL4, ELP2, EMILIN3, EML1, EMP2, ENAH, ENOX1, EPB41L2, EPDR1, ERCC8, ERICH5, ESAM, ETNK1, ETV6, EVC2, EXOC3L2, F2R, F2RL2, FAAP24, FAM107A, FAM110D, FAM124A,
FAM13B, FAM149A, FAM169A, FAM171A1, FAM171B, FAM184B, FAM234B, FAM241A, FAM89A, FANCD2, FASN, FBXL18, FBXL20, FBXO17, FBXO2, FBXO22, FBXO33, FBXO44, FDXR, FECH, FEM1C, FFAR2, FGF12, FGF13, FGF23,
FGFR1, FILIP1, FIS1, FJX1, FKBP11, FKBP14, FLCN, FLRT2, FLT4, FLYWCH1, FMR1, FNDC5, FOXD2, FOXL1, FOXL2, FOXP2, FRA10AC1, FRMD8, FUCA2, FXYD2, FYB1, FZD5, FZD8, GABBR2, GABRA5,
GADD45A, GAL3ST1, GAN, GATA3, GCC2, GCLM, GCM1, GCNT3, GDAP2, GDE1, GDF15, GDNF, GDPD1, GDPGP1, GFOD1, GINS4, GIPC2, GJA1, GJD2, GLS2, GNAQ, GNG11, GOLGA4, GOLM2, GOLT1B,
GON4L, GOPC, GPALPP1, GPATCH4, GPLD1, GPM6B, GPR35, GPR75-ASB3, GPR83, GPR85, GPRC5B, GPRIN2, GPRIN3, GPX2, GRAMD1B, GREM1, GRIK5, GRIN2A, GRK3, GSPT2, GSR, GSTO2, GTF2E1, GTF2H2C, GTF2H5,
GTF3C5, GVQW3, GXYLT1, GYG1, HACD2, HAPSTR1, HAVCR1, HDDC2, HDGFL3, HECW2, HEPACAM, HERC4, HES2, HEXIM1, HFE, HGD, HGSNAT, HHIPL2, HIF3A, HIVEP3, HKDC1, HMX1, HNF1A, HNF1B, HOMER2,
HOOK3, HOXA1, HOXA10, HOXA13, HOXA3, HOXA4, HOXA5, HOXA7, HOXB13, HOXB3, HOXB5, HOXB6, HOXB7, HOXB8, HOXB9, HOXC10, HOXC13, HOXC4, HOXC8, HOXC9, HOXD10, HOXD11, HOXD8, HPS5, HS3ST3B1,
HSPA12A, HSPA9, HSPB8, HTATIP2, HTRA1, HYCC2, IBA57, ICA1, ID2, IDE, IFT54, IGF2, IGF2BP1, IGF2R, IGFBP1, IGFBP4, IGFBPL1, IGSF9B, IKBIP, IL1R2, IL1RAPL1, IL6ST, INA, INKA2, INMT,
INO80D, INPP5F, INSL4, INSR, INSYN2A, INTS3, INTS6, IQGAP3, IRF4, IRX2, ISCU, ITGAE, ITGB1, IWS1, KANK1, KANTR, KAT6A, KAT6B, KAT7, KBTBD11, KBTBD6, KCNJ15, KCNK3, KCNMA1, KCNMB1,
KCNN4, KCTD15, KCTD3, KIAA0408, KIAA0586, KIAA0825, KIAA1549L, KIAA1586, KIF18B, KIF1B, KIF1C, KIF3B, KIF3C, KIF5B, KIFBP, KIN, KIT, KLB, KLHL7, KMO, KRT81, KRT85, KSR2, KYNU, LACC1,
LACTB, LARP4, LCMT2, LCOR, LDB2, LDHD, LEO1, LETM1, LHX2, LILRA5, LIN28B, LIN52, LIN7A, LINGO1, LIX1L, LLGL1, LLPH, LMO3, LMOD3, LMTK1, LONP2, LONRF1, LPAR4, LPGAT1, LPIN1,
LPIN3, LPP, LRP3, LRRC37A3, LRRC4C, LRRC69, LRRC7, LRRFIP1, LRRK1, LTV1, LYPD4, LYRM1, MACC1, MACROH2A2, MAFF, MAMDC4, MAP1B, MAP3K14, MAP4K4, MAPKBP1, MARCHF6, MAST4, MATN2, MAVS, MDM2,
MDM4, MEIOC, MEIS1, MEMO1, METTL16, METTL8, MFN1, MGA, MGST1, MICU3, MIMS2, MIX23, MIXL1, MLLT11, MMACHC, MMP1, MMP24OS, MMS22L, MOGAT3, MORC4, MPL, MPV17L, MRAS, MREG, MRM3,
MRNIP, MRPS23, MS4A2, MSI1, MSR1, MSRB3, MSX1, MSX2, MTA2, MTARC2, MTG1, MTMR9, MUC13, MUC5AC, MUSK, MVP, MYO15A, MYO3B, MYOG, NAALADL2, NABP1, NADSYN1, NALF2, NAP1L2, NAP1L4,
NAT8, NCALD, NCBP3, NCOA1, NCOA7, NDUFV3, NEDD4L, NEDD9, NEFL, NEK5, NEK8, NEK9, NENF, NEO1, NEUROD1, NEUROD2, NF2, NFE2L3, NFIA, NFIB, NFILZ, NFKB2, NFKBIB, NHLRC1, NID1,
NIPA1, NIT2, NKAP, NKX2-5, NKX3-1, NLRP2, NNMT, NOCT, NOG, NOL4L, NOL9, NOM1, NOPCHAP1, NOVA2, NOX4, NPHP3, NPL, NPTXR, NQO1, NR0B1, NRG1, NRG2, NRN1, NSMCE3, NSUN3,
NT5C1A, NT5DC3, NTNG2, NTPCR, NTS, NUAK1, NUBPL, NUCB2, NUDT19, NUMBL, NXPE3, ODR4, OFD1, OLFM1, OLFML3, OMD, OPHN1, OPN3, OPRM1, OPTN, OR1I1, OR2C3, ORC6, OSR1, OSTM1,
OXA1L, P2RY6, PAFAH1B2, PAIP2B, PALLD, PALS2, PAN3, PANX2, PAPPA, PAQR5, PAQR9, PARD6B, PARVB, PATJ, PAX2, PAX6, PAX7, PAX8, PBDC1, PBX1, PCDH17, PCDH9, PCDHA5, PCDHA6, PCDHB11,
PCDHGA10, PCGF5, PCM1, PCNX2, PCSK6, PDCD4, PDE10A, PDE12, PDE3A, PDE3B, PDE4B, PDF, PDGFA, PDHA1, PDHX, PDLIM5, PDZD8, PER2, PFAS, PGAP4, PGM3, PHACTR1, PHACTR3, PHC3, PHF14,
PHGDH, PHLDA3, PHLDB2, PHYH, PIAS2, PIGB, PIGH, PIGX, PIK3C2A, PINX1, PIR, PLAA, PLAG1, PLAGL1, PLBD2, PLCXD2, PLD3, PLEKHH1, PLEKHH2, PLIN2, PLIN4, PLK2, PLOD1, PLPP5, PM20D1,
PM20D2, PNISR, PNKD, PNMA8C, POLR1B, POLR1E, POLR2D, POLR2L, POLR3GL, POMZP3, PON2, POPDC3, PPARG, PPFIBP2, PPIL6, PPM1D, PPM1K, PPM1N, PPP1R15B, PPP2R2C, PPP3CA, PPP4R3A, PRAME, PRCP, PRELID2,
PRKCQ, PRKD2, PRKX, PRNP, PROCR, PRPF18, PRRG3, PRXL2A, PRXL2C, PSEN1, PSEN2, PSG2, PSMD7, PTEN, PTGFRN, PTGIR, PTGR1, PTGR3, PTGS1, PTP4A1, PTPN14, PTPN20, PTPRS, PXMP2, PXYLP1,
PYGO1, QPCT, RAB11FIP1, RAB11FIP2, RAB12, RAB2B, RAB37, RAB39B, RAB3B, RAB3GAP1, RANBP2, RAPGEF4, RASGEF1B, RASGRP4, RASL11A, RASSF2, RASSF6, RBBP6, RBFOX3, RBM17, RBM20, RBM24, RBM6, RBPMS2, RC3H1,
RCN1, RDH11, RECQL, RELL1, RETSAT, RFK, RFLNB, RGPD6, RGS16, RGS2, RHBDL3, RHD, RHOQ, RHOU, RHOXF2, RIC3, RIMBP3B, RIMKLB, RIN2, RIOK2, RIPOR2, RNASE3, RNASEH1, RNF122, RNF152,
RNF168, RNF215, RNF24, RNF7, RPGRIP1, RPL27A, RPRD2, RPS27L, RPS6KA5, RPS6KA6, RRAGD, RRM2B, RRP15, RSKR, RSPO3, RTL5, RUBCNL, RUFY2, RUNX3, RYR3, S1PR3, SALL4, SAMD12, SAMD15, SAMD3,
SAMD5, SAR1A, SBK2, SBNO1, SCAF8, SCARA3, SCIN, SCLY, SCML2, SCRG1, SCYL3, SDC3, SDK2, SEC23IP, SEC62, SEC63, SENP2, SENP5, SEPTIN10, SEPTIN5, SERAC1, SERINC1, SERPINB9, SERPINE1, SERTAD1,
SESN1, SFMBT2, SFRP1, SFRP4, SGO1, SGPL1, SH2D3A, SH3BP5, SHANK1, SHH, SHISA2, SHOX, SHOX2, SHROOM1, SHTN1, SIRPA, SIX3, SKIL, SLC10A4, SLC12A2, SLC12A4, SLC15A3, SLC16A1, SLC16A4, SLC16A6,
SLC16A9, SLC17A3, SLC17A8, SLC19A3, SLC22A3, SLC24A4, SLC25A15, SLC25A16, SLC25A37, SLC25A45, SLC25A48, SLC26A2, SLC26A4, SLC30A1, SLC30A10, SLC30A3, SLC30A7, SLC35A3, SLC35B4, SLC35E4, SLC35F1, SLC35G1, SLC35G2, SLC36A2, SLC43A2,
SLC44A1, SLC46A3, SLC48A1, SLC49A4, SLC4A1, SLC6A15, SLC6A17, SLC7A10, SLC7A11, SLC7A2, SLC7A7, SLC9A2, SLCO1B3, SLITRK2, SLITRK5, SLK, SLU7, SLX4IP, SMAD2, SMARCD3, SMOC1, SMOX, SMU1, SNORC, SNTB2,
SNX10, SNX27, SOAT1, SOCS2, SOD2, SOWAHC, SOX11, SP100, SP6, SPART, SPATA17, SPATA18, SPATA4, SPATS2, SPECC1, SPG7, SPMIP4, SPPL2A, SPRYD7, SPX, SQSTM1, SRC, SREK1, SRFBP1, SRGAP1,
SRGAP2B, SRGN, SRP19, SRRM1, SRXN1, SSH1, ST3GAL2, ST6GAL2, ST8SIA1, STAM, STC1, STK31, STK4, STMP1, STON2, STPG1, STRIP2, STRN3, STXBP3, SULF2, SULT1A1, SUPT20HL2, SWAP70, SYAP1, SYCP2L,
SYNE1, SYNGR1, SYNM, SYNPO, SYNPO2, SYT12, SYT13, SYT14, TACC1, TACC2, TAF3, TAFA5, TATDN3, TBC1D7, TBR1, TBX18, TBX2, TBX3, TCEAL9, TCF7, TCP11L1, TCTN3, TDRD1, TDRP, TESC,
TF, TFAM, TFAP2C, TFCP2L1, TFPI2, TGFB1, THAP5, THBD, THNSL1, THRB, THSD1, TIGAR, TIMP4, TINAG, TLCD5, TLR6, TM4SF18, TM4SF20, TM4SF4, TM9SF3, TMBIM4, TMED4, TMED7-TICAM2, TMEM184C, TMEM185B,
TMEM33, TMEM37, TMEM92, TMEM98, TMLHE, TMTC3, TMX3, TNFRSF10A, TNFRSF10B, TNFRSF25, TNFRSF9, TNFSF13B, TNRC6B, TOB1, TOR1AIP2, TOR4A, TOX3, TP53, TP53I11, TP53I3, TP53INP1, TPM1, TPM2, TRAM1, TRIM13,
TRIM23, TRIM33, TRIM38, TRIM59, TRIM72, TRIM9, TRIML2, TRMT6, TRNP1, TRPA1, TRPC3, TRPM4, TRPV1, TSLIG3A, TSNAX, TSPAN14, TSPAN33, TSPYL1, TTC17, TTC19, TTC28, TTC39B, TTC7B, TTL, TTLL10,
TTPA, TUB, TUFT1, TWIST1, TXN2, TXNL1, TYMS, TYSND1, UBASH3B, UBE2D4, UBE2Q2, UBXN2B, UBXN4, UCHL1, UGDH, UGT1A1, UGT1A10, ULBP3, UNKL, UPF2, UPK1B, UQCRC2, USF1, USP47, USP7,
USP8, VAMP2, VAPA, VAX1, VCAN, VENTX, VGLL3, VIM, VLDLR, VPS37A, VPS53, VRK3, VSIG10, VSIR, WDR41, WIPF1, WIPF3, WTAP, WTIP, XKR4, XPC, YY1, ZBED3, ZBTB20, ZBTB38,
ZBTB8A, ZC2HC1C, ZC3HAV1, ZDBF2, ZEB1, ZFHX3, ZMAT3, ZNF141, ZNF2, ZNF219, ZNF26, ZNF268, ZNF280A, ZNF280B, ZNF302, ZNF316, ZNF317, ZNF333, ZNF37A, ZNF397, ZNF417, ZNF426, ZNF462, ZNF480, ZNF493,
ZNF527, ZNF557, ZNF652, ZNF662, ZNF711, ZNF786, ZNF805, ZNF891, ZNFX1, ZNG1A, ZNG1E, ZYG11A

Down-regulated or lower (1106):
A2ML1, ABHD11, ABHD12, ABLIM3, ABO, ACP6, ACTR3C, ADAM15, ADAM8, ADAMTS3, ADAP1, ADD3, ADGRF1, ADH5, ADIRF, AFAP1, AGAP1, AGBL5, AIF1L, AIG1, AIM2, AK1, AK2, AKT1, ALDH1A3,
ALDH1L1, ALDOC, ALPK3, AMPD3, ANAPC10, ANAPC11, ANGPT1, ANKRD22, ANKS1A, ANO1, ANO10, ANP32B, ANTXR2, ANXA5, AP1B1, APEH, APLP2, APOL3, APOL6, APRT, ARB2A, AREG, ARF3, ARHGAP29, ARHGAP8,
ARHGAP9, ARHGDIA, ARHGDIB, ARHGEF33, ARHGEF35, ARHGEF5, ARL14EPL, ARLN, ARPC1B, ARRB1, ARSJ, ASH1L, ATAD3B, ATP5IF1, ATP5ME, ATP5MF, ATP5MG, ATP5PD, ATP8A1, ATXN1, AURKAIP1, AURKB, AZIN2, B2M, BAHCC1,
BAIAP2, BAIAP2L1, BANF1, BANP, BARX2, BCAS3, BCR, BICDL2, BIRC5, BLACAT1, BLOC1S4, BMP2, BMP6, BNIP3L, BOLA2B, BRK1, BRME1, BSDC1, BSPRY, BST2, BTBD2, BTC, BUB1B, BUB1B-PAK6, BUB3,
C11orf52, C19orf18, C1orf21, CAB39, CADPS, CADPS2, CALM2, CALN1, CALR, CAMK2D, CAMK2N1, CAMK4, CAPN8, CAPN9, CAPZB, CARD16, CARM1, CASP4, CASP6, CATSPER1, CATSPERT, CAVIN3, CC2D2A, CCAR2, CCDC148,
CCDC171, CCDC24, CCDC33, CCDC69, CCL28, CCN3, CCNB1, CCNB3, CCND1, CCNF, CCSER1, CCT3, CD276, CDC20, CDC42EP3, CDC50B, CDCA4, CDCA8, CDH11, CDH15, CDH2, CDK14, CDK4, CDK9, CDKN2A,
CDKN2B, CEBPD, CENPB, CFH, CGN, CGNL1, CHCHD7, CHD4, CHEK2, CHLSN, CHMP1A, CHPF, CHRM3, CHST9, CIB1, CIDEB, CKB, CKS1B, CLDN10, CLDN3, CLDN4, CLDN7, CLDN9, CLIC5, CLNS1A,
CLSTN1, CMTM7, CNKSR1, CNN2, CNTNAP4, COA1, COA4, COL13A1, COL8A1, COMMD5, COMMD6, COMT, COPZ1, CORO1A, COX7A2L, COX7B2, CP, CPLX1, CPQ, CRABP2, CRACDL, CRACR2B, CRIP2, CRISPLD1, CRYBG1,
CSAG1, CSAG3, CSK, CSNK1D, CSNK1G2, CSTB, CTDSPL, CTHRC1, CTIF, CTNNA1, CTNNBIP1, CTNND1, CTSD, CXXC5, CYP2C9, CYP2E1, CYP2J2, DAPP1, DARS1, DAZAP1, DCAF11, DCPS, DCUN1D5, DCXR, DDOST,
DDX43, DDX60, DENND1A, DENND2D, DEPP1, DEPTOR, DHCR24, DHRS2, DIAPH1, DIAPH2, DIAPH3, DLGAP3, DMAC1, DNAAF6, DNAH11, DNAJA4, DNAJC15, DNAJC17, DNAJC19, DNLZ, DNM2, DNM3, DNTTIP1, DOCK11, DOK6,
DPYD, DRAP1, DRC10, DTD1, DTNA, DUSP10, DUSP6, DUT, DVL1, DYNC1I1, DYNC2I2, E2F1, EDIL3, EDNRA, EEF1AKMT1, EEF1D, EEF2, EEFSEC, EFEMP1, EFHC2, EFNA1, EFNB2, EGLN3, EHD4, EHMT1,
EHMT2, EIF3H, EIF3I, ELAPOR2, EMC8, EMC9, EMP1, ENDOD1, ENDOV, ENO1, ENPP4, ENPP5, ENSA, ENTPD3, EPCAM, EPHA1, EPHB1, EPHB2, EPN3, EPS8L1, EPSTI1, ERG28, ERICH2, ERP27, ERP29,
ESRP1, ETFRF1, ETS1, ETV1, EVA1A, EXT1, EXTL3, FABP6, FAM110A, FAM13A, FAM222A, FAM3C, FAM89B, FASN, FAU, FBLN2, FBP1, FBRSL1, FBXL13, FBXO41, FCRLB, FGF13, FGFRL1, FGGY, FKBP2,
FKBP8, FLII, FLOT1, FMC1-LUC7L2, FMN1, FMNL3, FMO5, FMR1NB, FNBP1, FNDC10, FOSL1, FOXK2, FOXR2, FRMD5, FRYL, FSCN3, FURIN, FUT8, FXYD3, FYN, FZR1, GAB2, GABRA3, GAGE1, GAGE12F,
GALNT3, GALNT6, GATB, GBA3, GBP1, GCNT1, GINS2, GIPC1, GLUL, GMDS, GNAI2, GNAO1, GNB1L, GPC4, GPNMB, GPR132, GPR158, GPRIN1, GPSM2, GPT2, GRAMD2B, GRB2, GRHL2, GRK6, GSDMC,
GTSF1, GUCY1A2, GUK1, H1-0, H2AJ, H2AX, H2BC11, H3-3B, HACD4, HADH, HBE1, HDGF, HEY1, HIKESHI, HILPDA, HLA-A, HLA-B, HLA-C, HLA-DRB1, HMG20B, HMGA1, HMGA2, HMGB2, HMGN1, HMGN2,
HMGN3, HNF4G, HNMT, HNRNPC, HNRNPK, HNRNPLL, HOOK2, HPCA, HPCAL1, HS3ST1, HS6ST2, HSD11B1L, HSPA5, HSPA8, HTR2C, HYI, HYOU1, ICAM1, IDO1, IFFO2, IFI16, IFI27, IFI44, IFI44L, IFITM10,
IFITM2, IFITM3, IFNLR1, IGSF9, IKZF2, IL18BP, IL7R, ILF2, IMPA2, IMPDH2, INF2, INPP4B, INSIG1, IQCF1, IQCJ-SCHIP1, IRAK1, IRF6, IRF9, IRS1, IRX3, ISCA2, ISG15, ITGA3, ITGB2, ITGB6,
IVD, JPH1, JRK, KALRN, KANSL2, KCNK2, KCNMB4, KCNN4, KCNQ5, KCTD8, KDELR2, KDF1, KHDRBS3, KIAA2013, KIF20B, KIF2C, KIF4A, KIFAP3, KLC1, KLF12, KLF2, KLHL13, KLK10, KLK6, KRABD1,
KRT19, KRT78, KRTCAP3, LAD1, LAMA4, LAMA5, LAMC2, LDHC, LGALS3, LGALS3BP, LGALS9, LIMK2, LLGL2, LMAN2, LMBR1, LMNA, LOC102724023, LOC102724560, LOC112694756, LPCAT1, LRATD1, LRBA, LRP5, LRRC4, LRRC8A,
LRTOMT, LSM6, LSMEM2, LTBP1, LTBP3, LTO1, LY6K, LYRM4, MAB21L4, MACROD1, MAD2L1, MAEL, MAGEA12, MAGEA3, MAGEA6, MAGEA8, MAGEH1, MAL2, MAML2, MAOA, MAP2K1, MAP4, MAP7D2, MAPK13, MAPKAP1,
MAPRE2, MARCHF9, MBNL3, MBOAT2, MCM3, MCM4, MCM6, MCM7, MCTP1, MCTP2, MDFI, MDK, MEAF6, MECOM, MECP2, MED28, MED30, MEF2C, MERTK, MEX3A, MGMT, MKNK2, MKRN3, MLLT6, MMACHC,
MMP12, MMP13, MMP7, MOXD1, MPP3, MPP7, MPRIP, MPZL2, MRFAP1L1, MROH6, MRPL11, MRPL12, MRPL13, MRPL20, MRPL3, MRPL48, MRPL57, MRPS21, MRPS34, MRPS35, MSI2, MT1E, MT1F, MT1X, MT2A,
MTAP, MTHFD2L, MUC20, MVK, MX1, MX2, MXRA7, MYCBP2, MYH9, MYL12A, MYL9, MYO1D, MYZAP, NAPRT, NBDY, NBPF19, NCAPG, NCMAP, NDC80, NDUFA2, NDUFAF3, NDUFB9, NECTIN2, NEDD8, NEK6,
NELFE, NES, NFATC4, NHERF2, NIBAN2, NICOL1, NKX2-1, NMNAT2, NMU, NOP10, NOS1AP, NPBWR1, NPC2, NPTN, NR2F1, NREP, NRL, NRP2, NSD2, NT5DC4, NT5E, NTMT1, NUDT12, NUDT21, NUP85,
NUSAP1, NXF2, NXF2B, OASL, OCIAD2, OR56A3, OSBPL10, OSBPL5, OVOL2, OXCT1, OXR1, PABPC1, PACS2, PADI2, PAEP, PAG1, PAGE5, PARD3B, PARK7, PARP10, PARP16, PARP8, PBX3, PCBP2, PCDH1,
PCDH18, PCDH20, PCDH7, PCDHB13, PCDHB15, PCDHGA12, PCDHGA2, PCDHGA5, PCDHGC3, PCGF3, PCYT2, PDGFC, PDIA4, PDLIM4, PDLIM7, PEG10, PER3, PEX6, PFDN6, PGK1, PGM2, PHLDA1, PHLDA2, PIH1D1, PIM3,
PIP4P1, PITPNC1, PITPNM3, PKIA, PKM, PKMYT1, PKN1, PLA2G2C, PLAAT4, PLAT, PLEKHA7, PLEKHG3, PLPP6, PODXL2, POLE4, POLM, POLR1B, POLR2H, POLR2J, POU4F1, PPA2, PPARD, PPDPF, PPP1R14B, PPP1R14C,
PPP1R1C, PPP1R37, PPP1R9A, PPP2R1A, PPP5C, PRDM8, PRDX2, PRKCA, PRKCH, PRMT1, PRMT6, PROM2, PRPF38A, PRR29, PRR3, PRRG2, PRRT1, PRSS22, PRSS23, PRSS8, PRTFDC1, PSD3, PSMA8, PSMB8, PSMB9,
PSME1, PSMG4, PSPC1, PSRC1, PTK2B, PTK6, PTK7, PTPRA, PTPRB, PTPRE, PTS, PTTG1, PTTG1IP, PUF60, PWWP3B, PXMP2, PYGB, QARS1, QSOX1, QTGAL, RAB25, RAB38, RAB7A, RAC2, RAD51B,
RAD9A, RADIL, RALGPS2, RALY, RAN, RANGAP1, RARA, RARG, RASAL2, RASGEF1A, RBBP4, RBFOX2, RBIS, RBM8A, RBMX, RBPMS, RBX1, RCOR1, RFX3, RGS3, RHOA, RHPN1, RIMS2, RMDN1, RNASEH2C,
RNF138, RNF17, RNF181, RNF212, RNF223, RPA3, RPL10A, RPL11, RPL12, RPL21, RPL22, RPL29, RPL3, RPL32, RPL34, RPL35, RPL35A, RPL37, RPL37A, RPL38, RPL41, RPL7A, RPL9, RPLP1, RPS20,
RPS21, RPS25, RPS3, RPS3A, RPS6KA2, RPS7, RPS8, RPUSD4, RSPH10B2, RTKN, RTKN2, RUNX2, RUVBL1, RUVBL2, S100A10, S100A13, S100A2, SACK1A, SAMD10, SAMD9L, SAP18, SAP25, SAPCD2, SATB1, SBF1,
SCAPER, SCARF1, SCEL, SCFD2, SCNN1A, SDC2, SDR16C5, SEC14L1, SECTM1, SELENOP, SEMA3A, SEMA4A, SEMA4B, SEMA6A, SEMA7A, SENP7, SEPTIN9, SERF2, SERPINB5, SERPINH1, SESN3, SH3BGRL2, SH3GLB2, SH3YL1, SHB,
SHISA5, SHLD1, SHROOM2, SHROOM3, SIPA1L1, SKAP2, SLAIN1, SLAMF7, SLC12A8, SLC16A3, SLC16A7, SLC1A1, SLC2A1, SLC2A12, SLC2A4RG, SLC37A4, SLC39A11, SLC39A4, SLC44A2, SLC52A3, SLFN12, SLFN13, SLFN5, SLIT2, SLITRK6,
SLPI, SMAGP, SMARCA4, SMARCC1, SMC1B, SMDT1, SMIM10, SMIM14, SMIM22, SMIM24, SMIM30, SMUG1, SMURF1, SMURF2, SMYD3, SNAPIN, SNCAIP, SND1, SNRNP40, SNRPF, SNRPG, SNRPN, SNTB1, SNU13, SORT1,
SOX2, SOX4, SOX5, SOX9, SP140, SPAG4, SPANXA2, SPANXB1, SPATC1L, SPATS2L, SPCS3, SPIDR, SPINK5, SPINT1, SPINT2, SPRY1, SPRYD3, SPTBN1, SPTBN2, SRD5A1, SREBF1, SREBF2, SRSF2, SS18L2, SSBP2,
SSBP3, SSR2, ST14, ST6GALNAC5, STAC, STAP2, STC2, STIM2, STING1, STK11, STK24, STMN1, STOML2, STS, STT3A, STX8, STYK1, SUGP1, SULF1, SUMO2, SUN2, SYCE1, SYCE1L, SYCP2, SYK,
SYNC, SYNE4, SYNGAP1, SYT1, SYT10, SYT7, TACC3, TACSTD2, TADA3, TAF12, TAGLN2, TANC1, TANC2, TBC1D16, TBC1D22A, TBC1D4, TBC1D5, TBCD, TCF7L1, TDP1, TEX15, TGFA, TIAM1, TIMM8B, TIMM9,
TJP2, TJP3, TK1, TLE3, TLR4, TLR5, TMA7, TMC6, TMC8, TMCO4, TMEM108, TMEM125, TMEM139, TMEM141, TMEM154, TMEM156, TMEM216, TMEM25, TMEM258, TMEM265, TMEM39B, TMEM53, TMEM79, TMPRSS11E, TMPRSS13,
TMPRSS4, TMSB4X, TMTC2, TNFRSF18, TNIK, TNNC1, TNNI3, TNNT1, TOP6BL, TOX4, TPD52L2, TPI1, TPM3, TRAF7, TRAPPC9, TREH, TREM1, TRIB2, TRIM2, TRIM61, TRIOBP, TRIQK, TRMT112, TSPAN1, TSPAN5,
TSTD1, TTLL11, TUBA1A, TUBA1C, TUBB, TWSG1, TXNIP, UBALD2, UBC, UBE2C, UBE2D2, UBE2D3, UBE2E3, UBE2G2, UBE2J2, UBE2K, UBE2O, UBE2S, UBE4B, UBXN11, UGT8, UQCC2, UQCRQ, USF2, USP44,
UTRN, VANGL1, VARS1, VAV2, VCX, VCX3B, VEGFA, VEGFB, VMP1, VPS28, VPS72, VSIG2, VSTM2L, VWA1, WDR1, WDR45B, WDR70, WDR74, WDTC1, WFDC2, WFDC3, WLS, WNK3, WNT9A, XAGE1A,
YWHAZ, YY1AP1, ZBED2, ZC4H2, ZDHHC14, ZIK1, ZNF117, ZNF135, ZNF185, ZNF22, ZNF280C, ZNF3, ZNF334, ZNF486, ZNF501, ZNF511, ZNF512B, ZNF528, ZNF544, ZNF560, ZNF584, ZNF608, ZNF625, ZNF649, ZNF677,
ZNF718, ZNF727, ZNF814, ZNF827, ZNRF1, ZSCAN18
